Gene list: CPC004 HT29 6H-ouabain-10.0
Species: Homo sapiens
Database: Enrichr library LINCS L1000 Chem Pert
Set type: genes differentially expressed after treatment with a drug or compound
Resource: https://clue.io/

Up-regulated or higher (66):
- AMDHD2 (amidohydrolase domain containing 2)
- DSG2 (desmoglein 2)
- HDAC6 (histone deacetylase 6)
- HAVCR1 (hepatitis A virus cellular receptor 1)
- NOTCH1 (notch receptor 1)
- SH3BP5 (SH3 domain binding protein 5)
- AKR1B1 (aldo-keto reductase family 1 member B)
- CARMIL1 (capping protein regulator and myosin 1 linker 1)
- AP2S1 (adaptor related protein complex 2 subunit sigma 1)
- PNLIPRP2 (pancreatic lipase related protein 2 (gene/pseudogene))
- PMPCA (peptidase, mitochondrial processing subunit alpha)
- ICOS (inducible T cell costimulator)
- BIN1 (bridging integrator 1)
- DDX28 (DEAD-box helicase 28)
- HNF4G (hepatocyte nuclear factor 4 gamma)
- FAM149B1 (family with sequence similarity 149 member B1)
- IL13RA1 (interleukin 13 receptor subunit alpha 1)
- NTRK2 (neurotrophic receptor tyrosine kinase 2)
- UTP14A (UTP14A small subunit processome component)
- EPS8 (EGFR pathway substrate 8, signaling adaptor)
- CD44 (CD44 molecule (IN blood group))
- GPR22 (G protein-coupled receptor 22)
- RARB (retinoic acid receptor beta)
- COL1A1 (collagen type I alpha 1 chain)
- CACNG4 (calcium voltage-gated channel auxiliary subunit gamma 4)
- PMP22 (peripheral myelin protein 22)
- NUDT21 (nudix hydrolase 21)
- BBS4 (Bardet-Biedl syndrome 4)
- BAZ2A (bromodomain adjacent to zinc finger domain 2A)
- XPNPEP2 (X-prolyl aminopeptidase 2)
- PRKAG2 (protein kinase AMP-activated non-catalytic subunit gamma 2)
- LAP3 (leucine aminopeptidase 3)
- BCLAF1 (BCL2 associated transcription factor 1)
- NPBWR2 (neuropeptides B and W receptor 2)
- TMEM106C (transmembrane protein 106C)
- HLF (HLF transcription factor, PAR bZIP family member)
- HEMK1 (HemK methyltransferase 1, mitochondrial release factors N(5)-glutamine)
- NOS3 (nitric oxide synthase 3)
- NAXD (NAD(P)HX dehydratase)
- BMP3 (bone morphogenetic protein 3)
- ARHGEF3 (Rho guanine nucleotide exchange factor 3)
- DUSP5 (dual specificity phosphatase 5)
- BMP7 (bone morphogenetic protein 7)
- HOMER2 (homer scaffold protein 2)
- CA4 (carbonic anhydrase 4)
- APOE (apolipoprotein E)
- NRF1 (nuclear respiratory factor 1)
- AK2 (adenylate kinase 2)
- UBQLN2 (ubiquilin 2)
- FBXW10B (F-box and WD repeat domain containing 10B)
- EDEM3 (ER degradation enhancing alpha-mannosidase like protein 3)
- ITGB3 (integrin subunit beta 3)
- RHOV (ras homolog family member V)
- HNRNPAB (heterogeneous nuclear ribonucleoprotein A/B)
- BATF (basic leucine zipper ATF-like transcription factor)
- ST3GAL6 (ST3 beta-galactoside alpha-2,3-sialyltransferase 6)
- FDFT1 (farnesyl-diphosphate farnesyltransferase 1)
- DCAF11 (DDB1 and CUL4 associated factor 11)
- NR2F6 (nuclear receptor subfamily 2 group F member 6)
- AHNAK (AHNAK nucleoprotein)
- HDC (histidine decarboxylase)
- RBM6 (RNA binding motif protein 6)
- BAHCC1 (BAH domain and coiled-coil containing 1)
- CACNG5 (calcium voltage-gated channel auxiliary subunit gamma 5)
- ACAN (aggrecan)
- ABCA4 (ATP binding cassette subfamily A member 4)

Down-regulated or lower (41):
AMACR, AMBN, ANKRD2, ASPN, BBIP1, BNIP3L, C6, CACNB2, CAPNS1, CCL22, CD7, CDC27, CDC42, CENPC, CETN3, COPB2, CYB5B, CYP2E1, DDX47, ELAVL1, EML3, FAM53B, GABBR1, GJB3, HSPH1,
HTR3A, ICAM3, IFT74, IGFBP3, IGHM, JMJD7, MELK, PGRMC1, RASA1, SEC61A2, SHB, SNHG20, SNTB2, XPNPEP3, ZSCAN18, ZSCAN2
